Organism: Homo sapiens
Source: Enrichr library LINCS L1000 Chem Pert
Set type: genes differentially expressed after treatment with a drug or compound
Resource: https://clue.io/

Up-regulated or higher (9):
BBIP1, CCL5, CHMP4A, CRTC3, CRY2, EHMT1, GRID2, SLC27A3, TNPO2

Down-regulated or lower (2):
GP1BA HSPH1

Gene list: CPC017 MCF7 24H-resveratrol-10.0
